BRD-K88510285_B675700.cdx_DV90_6.0_h_0.04_um
Homo sapiens, Harmonizome dataset LINCS L1000 CMAP Signatures of Differentially Expressed Genes for Small Molecules

Set type: small molecule perturbation
Association: gene-small molecule associations by differential expression of gene following small molecule perturbation
Measurement: gene expression by L1000 assay

Increased expression (65):
FOLR1, GULP1, PRP4K, NEAT1, ATF3, HSPA8, PIR, DNAJB4, TMSB15A, TFPI2, DPP4, GREB1, ABHD4, ARG2, NQO2, PSAP, AZGP1, MIR22HG, BAG3, CDKN1A, TBPL1, WASL, SGK1, MEF2C, ARMCX6,
PTPRM, HSPA1A, NKX3-1, MFAP3L, TENM1, MPO, EDNRB, HSPB8, TBX3, ARMCX1, RGS1, WARS1, COL6A3, ADGRG2, GLRX, PLCB1, TMEM47, MME, CD55, PEG3, DMXL1, MAFB, CHORDC1, ME1, HMOX1,
KLF4, DNAJB1, ID4, SCGB2A1, HSPD1, CSTA, TUBB2A, 1060P11.3, HSPH1, HSPA5, ARMCX3, ANXA1, MSMB, HSPA6, DNAJB9

Decreased expression (56):
- ALDH3B2 (aldehyde dehydrogenase 3 family member B2)
- AMPD3 (adenosine monophosphate deaminase 3)
- APBB2 (amyloid beta precursor protein binding family B member 2)
- B3GNT1
- CA12 (carbonic anhydrase 12)
- CAMK2N1 (calcium/calmodulin dependent protein kinase II inhibitor 1)
- CCL20 (C-C motif chemokine ligand 20)
- CD24 (CD24 molecule)
- CEACAM5 (CEA cell adhesion molecule 5)
- CFB (complement factor B)
- CPA3 (carboxypeptidase A3)
- CXCL1 (C-X-C motif chemokine ligand 1)
- CXCL14 (C-X-C motif chemokine ligand 14)
- DHCR24 (24-dehydrocholesterol reductase)
- EPHB2 (EPH receptor B2)
- ERBB2 (erb-b2 receptor tyrosine kinase 2)
- EREG (epiregulin)
- ETS2 (ETS proto-oncogene 2, transcription factor)
- FGB (fibrinogen beta chain)
- FTO (FTO alpha-ketoglutarate dependent dioxygenase)
- GLUL (glutamate-ammonia ligase)
- GPRC5A (G protein-coupled receptor class C group 5 member A)
- ID1 (inhibitor of DNA binding 1)
- IFITM1 (interferon induced transmembrane protein 1)
- IFITM2 (interferon induced transmembrane protein 2)
- IGHD (immunoglobulin heavy constant delta)
- IGL (immunoglobulin lambda locus)
- IL32 (interleukin 32)
- IPO13 (importin 13)
- LAPTM4B (lysosomal protein transmembrane 4 beta)
- LCN2 (lipocalin 2)
- LRIG1 (leucine rich repeats and immunoglobulin like domains 1)
- MMD (monocyte to macrophage differentiation associated)
- MMP7 (matrix metallopeptidase 7)
- MT1E (metallothionein 1E)
- MYB (MYB proto-oncogene, transcription factor)
- NFKBIA (NFKB inhibitor alpha)
- PDZK1IP1 (PDZK1 interacting protein 1)
- PI3 (peptidase inhibitor 3)
- PLEKHB1 (pleckstrin homology domain containing B1)
- PON2 (paraoxonase 2)
- PRSS3 (serine protease 3)
- RNASE1 (ribonuclease A family member 1, pancreatic)
- RNF43 (ring finger protein 43)
- S100A9 (S100 calcium binding protein A9)
- SCARB1 (scavenger receptor class B member 1)
- SELENOP (selenoprotein P)
- SIRT3 (sirtuin 3)
- SLC16A3 (solute carrier family 16 member 3)
- SLC75A1 (solute carrier family 75 member 1)
- TLCD3A (TLC domain containing 3A)
- TMEM45A (transmembrane protein 45A)
- TNS3 (tensin 3)
- TPSAB1 (tryptase alpha/beta 1)
- TPSB2 (tryptase beta 2)
- ZFP36L2 (ZFP36 like 2 zinc finger CCCH-type)
